Organism: Homo sapiens
Source: Harmonizome dataset LINCS L1000 CMAP CRISPR Knockout Consensus Signatures
Set type: gene perturbation
Association: gene-gene associations by differential expression of gene A following perturbation of gene B
Measurement: gene expression by L1000 assay

Increased expression (250):
TMT1A, NFATC3, FGFR3, SSBP2, DCXR, KIF20A, ZBTB18, POLE2, ANPEP, CEBPA, IGFBP5, NUSAP1, FASN, IMPA2, NPY, SLC37A4, SRGN, NCAPD3, RPS4Y1, ARL6IP1, CCNF, HMGB2, RACGAP1, TMSB15A, PTTG1,
DLGAP5, AKAP7, ABCC4, NEK2, CDC7, MAT2A, HOPX, MAOA, SSX2IP, HADHA, SIRT3, RAPSN, LBR, CXCL14, NUDT11, POLR2L, CDC20, AKR7A2, ANP32E, MCM6, MT1E, TOP2A, DBF4, MYBL1, CKAP2,
CHKB, TIMM22, LDB2, NEMP1, RPA3, CIT, HMMR, ZBTB16, GRB14, SLBP, SUV39H1, PLK1, AMD1, ADARB1, BIRC5, MRTFB, USP1, ASPM, SLC3A1, HMGB3, CDCA4, CENPF, KIF18B, HNRNPA3, SERPINE2,
RERE, PDGFC, CCP110, HELLS, CCNB2, NETO2, RNASE1, NRGN, ALDH1A2, PRC1, NPTX1, RPS5, NSD2, LRRC17, CDKN3, TRMT5, LRIG1, ENG, NEIL3, CCNA2, TACC3, H2AX, INSIG1, CNN3, HMGB1,
FUBP1, C7, KIF15, RPIA, SKP2, RPA1, TNFSF13B, G0S2, ADGRF5, ARG2, DNMT3B, UBE2C, CHRDL1, ATP5F1D, FAM3C, STMN1, ABCB6, MGP, SLC25A15, COL4A3, KIF14, PSRC1, MAGED1, ZNF329, NDUFB6,
TRAPPC4, AURKA, PIMREG, GPSM2, AZF1, OLFM1, PRDX2, EPAS1, BCHE, FEN1, SLIT2, CTSG, TEX30, TPSAB1, HMGN2, CDC25B, DCK, NMU, ELOVL6, PRKAR1A, ST6GAL1, ITGB3BP, EXPH5, SPC25, AMH,
ATF1, CENPU, KANK2, SMARCA4, ACSL1, TMEM106C, THAP12, MIOS, RFC3, MOK, SEH1L, LEPR, RNPS1, SRSF7, RDH11, ASMTL, RBBP8, ADK, SYNE2, CRY1, MELK, TIMELESS, NME4, LGALS1, LANCL1,
DEK, MPHOSPH9, PENK, ATP5MC2, PEG10, CHI3L1, EPHA4, MAD2L1, JADE1, RMI1, IGFBP1, LMNB1, FOXM1, GTSE1, CDKN2C, RLIG1, SLC27A5, BARD1, PSIP1, DESI1, KIF4A, FXYD1, NINJ2, FBXO5, ARMCX2,
ECHDC3, CCL19, EIF1AY, PRKCB, THYN1, ICMT, SMARCA1, CAMP, HSDL2, AKR7A3, ZFP36L1, NCKAP1, PHTF2, BAHCC1, C4BPA, SRRM1, PAXIP1, NIPSNAP2, C1orf174, HNRNPA2B1, ATP5ME, MTHFD1, TUBB4B, PAK1IP1, YKT6,
USP7, CD320, EXOSC9, H2AZ1, MTCH2, NELL1, PPP3CB, ACYP1, PPP1R1A, PCOLCE2, TRAPPC2L, FBXW2, GSTM3, G3BP2, GINS2, KIF20B, RBX1, PLCB3, NUDT1, SERPINF1, TMX4, NOTCH2, LPCAT1, SPINK2, PTPN13

Decreased expression (248):
KRT7, ATF3, CXCL8, CDKN1A, HSPA1A, CXCL5, MVP, AMIGO2, THBS2, ACKR3, KLF6, ISG20, EIF5A, BHLHE41, LAMB3, TSPAN8, HSPA6, IFI27, CLTB, CEMIP, INHBA, KYNU, BIK, PLPP2, GPRC5A,
MAP7, S100P, KRT81, GCNT3, LAMC2, MFAP5, AIM2, MYRF, TRIM16, HMOX1, TFF1, POLDIP2, GBP2, TNFSF10, TNIP1, SLC12A2, ABLIM1, ASS1, CST1, DNAJB2, PLAU, CHAC1, RAB11FIP1, TGFA, SERPINB1,
GPX2, NRCAM, CLIC5, OPTN, TNFAIP3, JUNB, PPP1R15A, KRT19, TNFAIP2, EIF2S3, CD55, ETHE1, GREM1, CXCL2, RELB, EFNA1, PSAP, CXCL1, SLPI, RTCA, SLC38A1, MMP10, PLAUR, LMCD1, OLFML2A,
VNN1, TPBG, HLA-DQA1, CTSS, ANXA1, MYOF, ARL14, KRT8, GADD45A, TUFT1, ARPP19, FOSL2, MAFF, NFKBIA, TRAF3IP2, TM4SF1, GPR137B, PTHLH, ITGB4, CLCA4, IFNGR1, EGR1, ADGRE5, GAB2, COL10A1,
INAVA, FYB1, PIEZO2, AHNAK2, FOSB, SSR3, SAMD9, SIK1, SEMA3C, EVI2A, EDN1, ZC3H12A, SEMA3B, IL32, FNDC3B, FXYD3, AKAP12, CLDN7, DHRS2, SERPINB2, CX3CR1, FHL2, IL1B, MMP12, EPB41L3,
PHLDA2, KLF5, FADD, EGR2, LIMK2, HSPB8, SERPINB5, LINC00623, KRT13, ZBED2, MXRA5, MAGEA3, CALB1, TPD52L1, MUC5B, AGR2, S100A7, SLC67A1, ADM, MMP7, PFKFB3, SLC7A11, TSPAN1, CXCL3, HSPA2,
GRAMD2B, CTSD, P4HA2, NLRP2, TIPARP, ITM2C, LGALS4, BMP2, COL11A1, SULF1, TSC22D1, BCL2A1, HOMER3, SFRP4, GUCY2C, PON3, EPHA2, EEF1A2, FA2H, CYB5R2, RTP4, UPP1, IER3, TMPRSS4, CRIP1,
EPYC, ANXA2P2, EPS8L2, H2AC6, ZKSCAN1, TCIM, ASNS, SPRR3, TLR4, EMP1, SPINT1, L1CAM, MNAT1, BMP7, GABARAPL1, DNAJC12, ELF1, LGALS3BP, CCN3, IFIT3, EIF5, NEBL, DST, LY96, GBP1,
RHOF, MCM2, ACTN1, CXCL10, KLF4, SRPX2, SLAMF7, CHST15, RIPK2, NPIPB3, CLEC2B, POPDC3, IKBKE, SMAD3, SLC2A5, DNAJC6, KLK10, MUC13, ITGA3, SLC31A2, TIMP2, TRIB3, PIK3IP1, KLK6, SLC2A1,
ADAMTS1, ATF4, FN1, FGF1, PSCA, MYC, CA2, SERPINA5, JUP, CCN2, PPFIBP2, LIF, PMEPA1, NEU1, KCNN4, AKR1B10, TP53I3, RIOK3, COG7, SNAI2, SQSTM1, ADAMTS5, ICA1

Set: EMB
embigin. This gene encodes a transmembrane glycoprotein that is a member of the immunoglobulin superfamily. The encoded protein may be involved in cell growth and development by mediating interactions between the cell and extracellular matrix. A pseudogene of this gene is found on chromosome 1. [provided by RefSeq, Jan 2009] (NCBI Entrez Gene Database, 133418)
Link: https://ncbi.nlm.nih.gov/gene/133418
